LJP009 HCC515 24H-GSK-2334470-0.04
Homo sapiens, Enrichr library LINCS L1000 Chem Pert

Set type: genes differentially expressed after treatment with a drug or compound
Resource: https://clue.io/

Up-regulated or higher (45):
ADGRG2, ALDH6A1, APOD, BANK1, BLNK, C6orf62, CCN2, CCND1, CD24, CHI3L1, CLU, COL2A1, CXCL14, CYP4B1, DDAH2, DDX3Y, DEFB1, EFEMP1, EIF1AY, GABBR2, HMGB1, ID3, IKZF1, KDM5D, LDOC1,
MCAM, MEF2C, NTRK2, NVL, PID1, PSPH, PTMA, RPL39L, RPS4Y1, S100A2, SCGB1A1, SCGB2A2, SLC27A3, SLC39A8, SLC7A11, SLPI, TGFBI, TNC, UBR7, ZSCAN18

Down-regulated or lower (42):
ADA2, ADAM12, AK4, AKAP12, AOC1, ATP1B1, ATP2A3, C7, CCDC86, CES1, CHIC2, COG7, DAPK1, DCN, DHCR24, DNAJB6, EEF1A2, ENO2, HLA-DQA1, HMGCR, IGHM, IL32, IPO13, LCN2, LGR5,
LUM, LYZ, MYRF, NIBAN1, PHACTR2, PLA2G2A, PLBD1, RGS1, SCG5, SELENOP, SMC1A, SPINK1, SQLE, TMEM158, TMEM176B, XIST, ZNF589
